Organism: Homo sapiens
Source: Harmonizome dataset Tahoe Therapeutics Tahoe 100M Perturbation Atlas
Set type: drug perturbation
Association: gene-drug perturbation associations by differential expression of gene following drug perturbation
Measurement: gene expression by RNA-seq

Increased expression (100):
RPS16, KCNMA1, SEPTIN9, RPS12, GAPDH, SMAD3, RPS3, SUPT5H, RPS27A, RPL37A, FNDC3B, UBC, NAV2, CTBP2, RPLP2, SERPINE1, RPL35A, POLR2A, PTK2, ZCCHC7, INTS6, MT2A, FLNB, RPS25, HNRNPA2B1,
TPT1, PRELID2, RPL26, RPS8, PCBP2, RPS17, P4HA1, ZSWIM6, ATXN1, PTP4A2, RPS13, GPRC5A, SAMD4B, ZNF292, ANKRD11, MYH9, ENO1, APLP2, MCL1, NUFIP2, FBL, DDIT4, AKT2, BRD2, RPL11,
ARRDC3, HUWE1, PITPNC1, NCOR2, AGAP1, HMGA1, HPCAL1, HSPA8, RERE, EEPD1, TRIO, CDK19, CARS1, FMNL2, RPL36A, RPL37, RPL9, EEF1A1, P4HB, RPS2, RPS29, STC2, HIVEP2, RPS23, HSPA9,
ADM, AFAP1, APP, PLOD2, ASAP2, SMG1, DNAJC5, PPP6R3, RPL28, SDK1, HDAC4, RPS10, NUP98, CA8, RPL38, ANGPTL4, KDM2A, ASPH, IGF2BP2, ABTB2, RUNX1, OGT, ATP1B3, CMIP, PLEC

Decreased expression (100):
- VCL (vinculin)
- AKAP12 (A-kinase anchoring protein 12)
- ERRFI1 (ERBB receptor feedback inhibitor 1)
- CD44 (CD44 molecule (IN blood group))
- PTMA (prothymosin alpha)
- VIM (vimentin)
- RAP1B (RAP1B, member of RAS oncogene family)
- EXT1 (exostosin glycosyltransferase 1)
- TMEM123 (transmembrane protein 123)
- HSPD1 (heat shock protein family D (Hsp60) member 1)
- RTN4 (reticulon 4)
- BMAL2 (basic helix-loop-helix ARNT like 2)
- TM4SF1 (transmembrane 4 L six family member 1)
- MAP1B (microtubule associated protein 1B)
- RASAL2 (RAS protein activator like 2)
- UACA (uveal autoantigen with coiled-coil domains and ankyrin repeats)
- ITGB1 (integrin subunit beta 1)
- PRSS23 (serine protease 23)
- NCEH1 (neutral cholesterol ester hydrolase 1)
- HSPA5 (heat shock protein family A (Hsp70) member 5)
- KLF6 (KLF transcription factor 6)
- TMEM41B (transmembrane protein 41B)
- SMURF2 (SMAD specific E3 ubiquitin protein ligase 2)
- ADGRG6 (adhesion G protein-coupled receptor G6)
- TMSB10 (thymosin beta 10)
- TFPI (tissue factor pathway inhibitor)
- CARD18 (caspase recruitment domain family member 18)
- SLC4A7 (solute carrier family 4 member 7)
- BIRC3 (baculoviral IAP repeat containing 3)
- RHOBTB3 (Rho related BTB domain containing 3)
- OSMR (oncostatin M receptor)
- ARHGAP29 (Rho GTPase activating protein 29)
- CBX3 (chromobox 3)
- MAP3K20 (mitogen-activated protein kinase kinase kinase 20)
- WWTR1 (WW domain containing transcription regulator 1)
- EIF4G2 (eukaryotic translation initiation factor 4 gamma 2)
- YWHAZ (tyrosine 3-monooxygenase/tryptophan 5-monooxygenase activation protein zeta)
- KPNB1 (karyopherin subunit beta 1)
- JMJD1C (jumonji domain containing 1C)
- HMGB1 (high mobility group box 1)
- H1-0 (H1.0 linker histone)
- EHBP1 (EH domain binding protein 1)
- CENPF (centromere protein F)
- IQGAP1 (IQ motif containing GTPase activating protein 1)
- FRMD5 (FERM domain containing 5)
- ELL2 (elongation factor for RNA polymerase II 2)
- KLF7 (KLF transcription factor 7)
- NFE2L2 (NFE2 like bZIP transcription factor 2)
- PLEKHG2 (pleckstrin homology and RhoGEF domain containing G2)
- SRGAP1 (SLIT-ROBO Rho GTPase activating protein 1)
- FHL2 (four and a half LIM domains 2)
- STXBP5 (syntaxin binding protein 5)
- SMARCA1 (SNF2 related chromatin remodeling ATPase 1)
- TPM1 (tropomyosin 1)
- ITPRID2 (ITPR interacting domain containing 2)
- REEP3 (receptor accessory protein 3)
- ABLIM1 (actin binding LIM protein 1)
- ITGAV (integrin subunit alpha V)
- DDX17 (DEAD-box helicase 17)
- PNRC1 (proline rich nuclear receptor coactivator 1)
- RIN2 (Ras and Rab interactor 2)
- PTPN14 (protein tyrosine phosphatase non-receptor type 14)
- UBASH3B (ubiquitin associated and SH3 domain containing B)
- DDAH1 (dimethylarginine dimethylaminohydrolase 1)
- SEMA3C (semaphorin 3C)
- TPX2 (TPX2 microtubule nucleation factor)
- IL13RA1 (interleukin 13 receptor subunit alpha 1)
- BZW1 (basic leucine zipper and W2 domains 1)
- ODF2L (outer dense fiber of sperm tails 2 like)
- ACTN4 (actinin alpha 4)
- CYP1B1 (cytochrome P450 family 1 subfamily B member 1)
- SEPTIN7 (septin 7)
- ZNF644 (zinc finger protein 644)
- CAV1 (caveolin 1)
- MSRB3 (methionine sulfoxide reductase B3)
- CALM2 (calmodulin 2)
- MARCKS (myristoylated alanine rich protein kinase C substrate)
- CD55 (CD55 molecule (Cromer blood group))
- LOC102724023 (glutamine amidotransferase class 1 domain containing 3B)
- NT5E (5'-nucleotidase ecto)
- HMGA2 (high mobility group AT-hook 2)
- AHNAK (AHNAK nucleoprotein)
- EIF2AK1 (eukaryotic translation initiation factor 2 alpha kinase 1)
- IRF2BP2 (interferon regulatory factor 2 binding protein 2)
- UBE2R2 (ubiquitin conjugating enzyme E2 R2)
- DCBLD2 (discoidin, CUB and LCCL domain containing 2)
- RAD21 (RAD21 cohesin complex component)
- RAB31 (RAB31, member RAS oncogene family)
- PERP (p53 apoptosis effector related to PMP22)
- ACTR2 (actin related protein 2)
- F2RL1 (F2R like trypsin receptor 1)
- ARPC2 (actin related protein 2/3 complex subunit 2)
- GARS1 (glycyl-tRNA synthetase 1)
- GOSR1 (golgi SNAP receptor complex member 1)
- RPS4X (ribosomal protein S4 X-linked)
- RESF1 (retroelement silencing factor 1)
- CAVIN1 (caveolae associated protein 1)
- RRBP1 (ribosome binding protein 1)
- IPO7 (importin 7)
- BCAR3 (BCAR3 adaptor protein, NSP family member)

Gene list: Lapatinib ditosylate_PANC-1
Lapatinib ditosylate perturbation in PANC-1 cell line (Tahoe Therapeutics)
